# GSE220520_5_v_4_ethanol_mouse

Organism: Mus musculus (genes given as human orthologs)
Source: Harmonizome dataset RummaGEO Drug Perturbation Signatures
Set type: drug perturbation
Association: gene-drug perturbation associations by differential expression of gene following drug perturbation
Measurement: gene expression by RNA-seq

wild type pair fed lps replicate liver strain c57bl/6 sex male vs fat1+/ etoh lps replicate liver strain c57bl/6 sex male (RummaGEO, )

Decreased expression (941):
TRPM6, CES3, PUS1, EXOG, SHISA5, SNRPE, SLX9, SMC3, DAPP1, POLR2M, C6orf47, PLD2, ACBD3, RHOA, PPAN, TMEM11, NOP56, NSFL1C, MBP, SLC37A4, CEP131, RBM10, CHAF1A, ADGRL4, GCN1,
HBEGF, CWC22, ACKR2, ARHGAP11A, TCEANC2, HSPA14, CEP89, EXOC8, MAG, DDX10, WASF3, ZNF646, SETD1B, SYF2, CHMP4B, TOMM5, SGSM3, DEF6, DTNBP1, MTREX, HMGXB4, EMD, CORO1C, PDCD11, LMCD1,
RANGAP1, CACFD1, NCAPH2, THUMPD1, PRKCD, NOP9, POLR3C, BTAF1, RBM42, U2AF1, SRSF7, SNRNP35, ICOS, SPNS1, PUM3, RAB26, NUP88, CDC45, ZMYM1, RNF20, IRAK1BP1, PARL, HIRIP3, POLR1E, POLR1C,
POLR1A, CRNKL1, DGKH, KCTD10, DDX43, CDC42EP3, CHLSN, ZNF142, MED22, DHX38, B4GALT7, PPFIBP1, MLLT11, ING1, USP27X, DCP2, NANOS1, MX1, C11orf91, ATP6V1G1, EIF2B4, NUDT4, GREM2, TRIM72, SAMD4A,
ARLN, RABGEF1, PPAT, DNMT3A, ZBTB9, CCDC88C, GATAD2A, RUVBL2, ZNF622, RIOK1, PRMT5, CYYR1, PALD1, ZNF865, MAP4K4, RBM6, DIO2, RUNX3, OAZ2, NCBP2AS2, CENPB, ARHGAP39, GALNT7, FBXO17, CD200,
STXBP1, EIF4EBP3, CCDC97, LPCAT1, ADPRS, EXOSC1, MCM6, FABP5, SBDS, ENTPD7, DNAJC14, ZGPAT, TMIE, RAB11FIP1, GRWD1, KANSL2, TCEA2, KLHDC3, PGAP4, NOAZFP, GPR137C, IPO5, SLC20A1, NOP2, MAGOHB,
NAP1L4, ZC3H10, KCNJ14, TSLIG3A, RGS2, PSEN1, CCT6A, POLR2J, UTP3, RSL1D1, EIF3D, RPL36AL, USF1, TSPAN5, LVRN, METTL13, IFIT2, PLEKHS1, PSMC4, C11orf68, PLA1A, NSUN2, PYCR2, UBXN1, DRAP1,
APOBEC3H, SUPT6H, DDX42, MKRN1, CARM1, MYO5A, PHF20, NTRK3, RPP14, PSMD8, BRIX1, DDX19B, SNX30, MCM3, WASHC1, ZNF221, PDZD11, RGS16, GTF2B, SNX22, PPP1R11, TRNAU1AP, LRWD1, MRM1, RAB9B,
TMEM50B, VDR, IK, PDLIM1, GNA15, IGF2BP2, PIN1, ZNF689, TM4SF1, SPECC1L, MTIF3, RAP1B, DHX16, GJA4, STK39, CHMP2A, SNX15, NOL12, SF3B2, CTTN, SNX2, PRPF8, TMEM231, NBEAL2, GLRX5,
ATP1B3, SPTBN1, PRKRIP1, RSAD2, PTPN13, GNL3, CHST3, PICALM, LYVE1, CLK3, THBS1, COX10, XPC, RAMP3, ARFGAP1, SVOPL, GFPT1, SPTAN1, PPP1R13B, SDF4, ARFRP1, HNRNPC, SF3A1, CDC5L, CTLA4,
FBLN5, OBSL1, TPR, URM1, ZSWIM6, TIMM29, USP7, SURF6, NOP16, FMNL2, FRG1, LENG9, UAP1, MICAL1, CEMIP2, TRIM27, R3HCC1, KBTBD11, TSLIG3B, EHBP1, ANKRD42, WRNIP1, EAF2, SSB, UPK1A,
GPANK1, NUCLEOLIN, CRTAM, ACIN1, EPB41, AQP8, EIF4B, LAS1L, PCNA, CHCHD4, PAXX, STX16, NCAPD2, CYTIP, OXSR1, CWC27, MEGF11, SNRPD1, TRIM41, ZDHHC24, ZNF25, DNTTIP2, EAF1, PTPRS, SLC3A2,
PUF60, KCTD2, KLC1, PDCD1, WFIKKN2, NMRAL1, DNAJC5, ARL2, MROH1, NEURL1, RPF2, RPL31, NIFK, ODAD4, DDX24, NR4A3, TSC22D4, OBI1, MXD3, METAP2, F2R, IL12RB1, DTX2, GTPBP6, SF3B1,
PPM1G, NPC1, ZCCHC12, NUGGC, GPR171, SEC23IP, ADAMTS1, NGDN, FLII, TACC3, H2AZ1, GON4L, IL5, NEURL4, ZFYVE27, SEMA7A, YKT6, NXT1, SBSN, LINC02560, BLZF1, MARK4, CCT2, PRKAR1A, POLR2F,
GAB2, SLC44A5, SCRIB, RPL27, HMGB3, CDT1, CCNJL, NAA20, ATE1, CCDC134, ZMAT2, NOP14, RUVBL1, REEP2, PSMD9, CAMK2B, COG3, DDIT3, USP47, SLC4A1AP, H2AX, MED10, MEF2B, SART3, FBXW2,
STX12, METAP1, HOXA7, MICAL3, MPLKIP, GPSM1, NEK5, IRGQ, ALYREF, FRYL, COL13A1, GOLGA2, B4GALT3, IFT22, PSMC1, CEP19, PABPC4, RIN2, RSL24D1, SACK1E, GRN, NRXN2, TRMT2A, TXNL4B, EBNA1BP2,
GCC1, L3MBTL2, CDK7, CHMP7, GPRIN2, VOPP1, TMCC3, GALNT6, FARSA, GTPBP2, CCR7, PDCL3, CRCP, SATB1, SNRNP70, SRSF9, MCM7, MRPL57, LSP1, IL2RA, TTC17, AKT3, URGCP, EIF4E2, HNRNPD,
PQBP1, LSM7, PFKP, MAX, PNPLA2, AKIP1, SNX1, CDK11B, TTLL4, NCBP1, ABCF1, ZNF566, DCBLD1, LIMK1, CAMK4, TREML2, EIF4A1, MEIS1, C11orf86, BET1L, LLPH, SLC4A11, ADGRG7, TGFBR3, SLC29A2,
TRIM39, TMEM240, MIS12, EXOSC9, VWA2, PHB2, WNT8B, NRBP1, OTUD3, ZSWIM7, RIOX2, KMT5A, SPDEF, MAP3K3, SNRPB2, MFN1, HK1, SLC39A6, ZC3H18, SNRNP200, MORN1, SMG9, NASP, RABL6, HIPK2,
HTATSF1, BRWD1, PRMT1, SPTB, PRPF38A, ITPRIP, LEPR, SCN3A, SNX17, FBXO38, FAM107A, NOLC1, ACTR1A, ANKRD50, SNAP23, P3H2, PEX39, NOC2L, TP73, PAF1, POLR2E, PAQR4, MDN1, SMAD9, LPCAT4,
CTTNBP2NL, TJP2, LYAR, GRAP2, RANBP1, TEAD1, PSMD4, RBM17, HAP1, ZNF189, GIGYF2, LRP8, MAEA, NLRP12, UBE2O, TSR1, LPAR2, ADARB1, GARS1, ADGRF5, UBE2Z, BCL11B, ANP32E, CRYBA4, FMNL1,
KLHL18, SACK1G, SLC38A6, NKIRAS1, POR, SDAD1, S1PR4, DHX57, TTC5, HHIP, PMM1, FEN1, SWAP70, NSD2, CERS4, GNL1, VEGFC, FYN, SNRNP40, HNRNPAB, TCHP, CXCR4, TNFAIP1, KIF3A, GPN1,
ESAM, EIF4H, PRPF6, GABBR1, TP53BP1, TRIM28, CISD1, DOK6, POLR2K, SAR1A, DDX11, CD6, RNASEL, OTUB1, FXR1, FEM1A, PES1, SMU1, EDRF1, TRIM32, POLR3H, INTS5, PIK3IP1, ZNF48, HSPA4,
CCDC80, PLCG1, SEM1, NOVA2, KPNA2, RNF180, GBA2, UBA6, DHX9, ZNF326, EAPP, PLEK2, ZNF830, RAE1, CDC25A, TGM2, IFT38, EIF1AD, LRRC70, STARD9, KIAA0040, UBAC1, CD93, UBASH3B, ZNHIT6,
PRPF31, BTC, ANAPC15, DNAJB6, CNDP2, MTCL2, RRP7A, MAPK8IP3, GADD45G, ARMC7, APBA3, HSPA1A, ARMCX6, NIP7, SEC11A, PLA2G12A, HSPA2, KHSRP, SLC35A4, MYLIP, KCNH4, ZCCHC3, SLC10A3, ADAM32, CYP8B1,
VAMP1, THOC3, DDX50, NFXL1, WDFY2, OSBPL10, MLLT6, GPRASP3, CCT3, RPA2, TBC1D10B, RUSC1, IER3IP1, TCTN3, SPC24, POLR3D, UNC119B, CNOT3, CD63, AMPD2, PRPF3, MPRIP, NECAP2, RAB20, LSM8,
ANKHD1, RAB31, KRI1, NOX4, ZC3H15, SUPT16H, PTCD1, RAB35, FCHSD1, RBM8A, CREB3, ZNF324, SLC49A4, SAP30BP, DDX55, EIF4A3, IGF1R, SNW1, COX17, BZW2, TUBB6, CNTRL, SEMA4C, EFTUD2, RELL1,
DYNC2I1, PTPRM, CAMSAP1, AGAP3, MRM3, NPC2, ZNF512, CD247, METTL24, ANAPC2, PHF8, TRIP6, BAZ2B, SLBP, UNC45A, CLVS1, WBP1L, AMBRA1, EPGN, BRMS1, CBLN3, DCAF5, DDX27, ARHGAP30, ANAPC7,
VPS4A, C1orf35, RBM28, LMLN, SLA2, RRM2, CFAP298, SNRPA1, METRNL, SNRPG, TAF1D, TXLNA, GPATCH2, GRHL1, NPM1, EHHADH, GXYLT1, C1QTNF2, TIGIT, DNAJA2, CHD4, MAGED1, NRP1, PRF1, NSMCE4A,
PELO, RRP12, LIX1L, CCT8, UBE2S, RALB, CDH5, SH3BP5L, SF3A3, NTMT1, TUT1, SUN2, PPID, FIP1L1, FAM186B, ANP32B, PSMD2, MEPCE, UBTD2, ARF3, IRX5, TSPYL2, RFXAP, PTDSS2, ELP2,
GEMIN6, SNURF, CALR3, USP19, POLR2H, MYL9, VPS26B, CHMP4C, FAM216A, STXBP2, BIN1, RILPL1, U2AF2, PPP1R9B, PHRF1, RNF31, RBMX2, MTOR, SH2B1, HEATR1, TAF7, VPS18, LRRC47, ZFTA, GINS3,
ZNF322, STX4, THUMPD3, PACS1, ARHGAP31, CHD8, AKAP12, MSH6, POLH, ALG2, SMURF1, USP36, DYNC1H1, PTPRB, UFSP1, CD274, ZRSR2, PKN1, TTL, BAG3, PRSS50, SCAF1, XNDC1N, YJU2B, POLD1,
PYM1, TEAD4, LIN37, USP42, FDX2, CNGA2, SEC61G, NOD2, ZFP3, UBR2, SERBP1, SMARCE1, INO80B, SEMA3A, TAF1A, CHKB, CC2D1A, ORAI2, EPS15L1, TBC1D8, BMS1, TGFB1I1, DNAJC8, UBA1, ENC1,
APOA1, ZC3H7A, GPCPD1, NECTIN4, FBL, BRPF1, SNRPD3, GRHL3, LRRC8E, EXOSC2, TFPT, ACTN1, INCENP, SETD7, PPP2R5D, ZNF282, EIF3G, CCDC15, DCAF13, PFDN2, ALKBH3, ALOX12, LSG1, RAB33B, ATP2A3,
PACSIN3, MAB21L3, ZNF7, CAND1, UTP11, TIMELESS, ADAMTS8, MCM3AP, ZFYVE19, PARM1, IGF2BP1, NPM3, ZW10, PPP1R12C, GAR1, PHLDB3, SLC12A4, EDDM3B, SSRP1, SLF2, SIN3B, GTF2F1, UTP4, RNF40, DDX21,
DDN, TRIM45, DDB1, WDR12, CLEC1B, KPNB1, NOP53, DNAJC9, DDX1, TCF7L1, GRPEL1, TNS1, GRIN3A, CACNA1B, ARID3B, ANKRD52, HSH2D, PNN, CTDP1, SLC37A3, EXOSC3, MYBBP1A, MAD2L1BP, PTPN11, RNF145,
FTSJ3, ATP8B2, NSUN5, BTF3, SORCS2, NUTF2, GP1BA, ARFIP2, DGKD, MRPS23, TMEM116, WDR74, DNAJC24, GCFC2, CDH22, PA2G4, PJA2, PPP2CA, MGAT2, NKTR, HGS, INTS12, ITPKB, TBCC, GMPS,
DPM1, RNF41, TFIP11, POLR2G, AATF, CYFIP2, ITFG2, RRP1, CD2BP2, SART1, MUL1, UBL4A, PPP1R36, ZMYND19, ELOVL5, STK25

Study: GSE220520
Link: https://rummageo.com/term-search?q=GSE220520
